Organism: Homo sapiens
Source: Enrichr library RNAseq Automatic GEO Signatures Human
Set type: genes differentially expressed between conditions of a GEO RNA-seq study

Up-regulated or higher (250):
ABCC2, ACACB, ACSS1, ADAMTS14, ADHFE1, ADI1, AGO4, AHCYL2, AIF1L, AKAP6, ALAD, AMOT, ANK3, ANKRD10, ANTXR2, ANXA9, APBA1, APOL6, ARB2A, ARHGAP24, ARHGAP26, ARHGAP4, ARRDC3, ARRDC4, ATP1B1,
ATP6V0A4, BCAN, BCL2L11, BCL3, BCL6, BEST1, BNC2, BRD8, C11orf71, C14orf132, C1RL, C2, C21orf91, CABLES1, CAPN3, CCDC9B, CCNG2, CDC25C, CDC42EP4, CDK15, CEBPD, CERT1, CFI, CHCHD6, CHD6,
CHSY3, CNTNAP1, COBLL1, CPM, CRISPLD1, CTSK, CYP27A1, CYP2U1, DCT, DEPP1, DIPK1C, DNAJC1, DOP1B, DPYSL3, DUSP22, EDNRB, EEIG1, EFNA1, ELAPOR2, ENOX1, ENPP2, EPAS1, EPHX1, ETS1, FAM124A,
FAM167B, FAM53B, FAM78A, FAT4, FAXDC2, FBXO10, FBXO44, FEM1C, FIGN, FLOT1, FOXO3, FSTL1, GAB1, GALNT3, GAREM1, GAS1, GLUL, GPNMB, GPRC5A, GPSM2, GRAP2, GRK3, GSTM4, GULP1, HAS2,
HEBP1, HKDC1, HMGCL, HPGD, HPS5, HRNR, HSF4, IGSF11, INSYN2B, IRF4, IRF9, IRS2, JADE2, KANK2, KCNIP2, KCNIP3, KCNQ3, KDM3A, KDM4A, KIDINS220, KIF13A, KIF20A, KRABD2, L1CAM, LINS1,
LLPAC-136A2.1, LNX2, MAF, MAGI3, MAP2K6, MATN2, MET, MINDY1, MLLT3, MMACHC, MMP2, MNMIP1, MOB3B, MTURN, MXD3, MXD4, MXI1, MYCBP2, MYLK, NAV3, NDRG2, NLRC5, NNT, NOVA2, NRBP2,
NREP, OCA2, OSBPL1A, PARD6G, PBXIP1, PCDH7, PCMTD1, PDK2, PER3, PLK2, PLP1, PLSCR4, PNRC1, PODN, PPM1H, PRKCE, PROM1, PRRC2B, PRUNE2, PSRC1, PTEN, PTPRM, RAB3C, RALGPS2, RBM43,
RBM5, RESF1, RFTN2, RGL1, RHOBTB1, RNF122, RNF150, ROBO2, ROPN1B, RP11-174O3.3, RPE65, RPL32P3, RSRP1, RUNX1, SAMD9L, SEMA3C, SEMA4B, SESN1, SGCD, SH3BP4, SHTN1, SIDT2, SLC11A2, SLC24A1, SLC44A1,
SLC7A5, SMAD6, SMPD1, SNAI2, SOCS3, SORBS3, SOX4, SOX6, SPOCK1, SPP1, SRSF8, ST6GALNAC2, STARD13, STAT2, STAT3, STK32A, STON1, STRIP2, STX7, SULT1C2, SYNE2, TBX2, TCN1, TFAP2A, TJP2,
TLCD2, TMCC3, TMEM117, TMEM51, TMEM59, TMEM86A, TMPRSS5, TNRC6B, TNS3, TP53I3, TRAK1, TRIM45, TRIM69, TSPAN10, TTBK2, VASN, VEPH1, VMP1, VWF, VXN, WSB1, ZEB2, ZFAND5, ZKSCAN1, ZNF536

Down-regulated or lower (250):
ABCE1, ACSL3, ACTN1, ACVR1, AGO2, AGPAT5, ALDH1A3, AMD1, ARAP3, ARHGEF2, ATP13A3, ATP2B1, AXIN1, B4GALT6, BDNF, BLM, BMP8B, C10orf90, C11orf24, C2CD2, CAMK2D, CBARP, CCND1, CD276, CDKN2A,
CDKN2B, CEMIP2, CEP170B, CEP85L, CHAF1A, CHRM3, CIAO1, CREB5, CSF2RA, CSPG4, CTLA4, DAB2IP, DCBLD2, DDX21, DHX33, DMRTA1, DOT1L, DUSP4, DUSP5, DUSP6, EBF3, EGR1, EGR2, EGR3, EHBP1L1,
ELK3, ENTR1, EPHA4, ETS2, ETV1, ETV4, ETV5, FAM107B, FAM222B, FAM86DP, FGFRL1, FHOD1, FIGNL1, FOSL1, FOXK2, FRMD8, G3BP2, GDF15, GLDC, GNG12, GNPNAT1, GPR3, GRIK4, HES1, HEY1,
HEY2, HIF1A, HK2, HMGA2, HOXA3, HOXD13, HTR7, ID4, IER2, IER3, IER5L, IFFO2, IFNGR2, IL10, IL1RAP, INPP5F, ITGA10, ITGB3, JPH1, KANK1, KCNC4, KLF16, KRT18, LAT, LEF1,
LHFPL2, LIF, LONRF2, LONRF3, LRATD2, LRP8, LYAR, MANSC1, MAP2K3, MAP3K1, MAPKAPK2, MCAM, METTL1, MEX3C, MICAL3, MMP16, MYBBP1A, MYC, NAA25, NEDD9, NFATC2, NIBAN2, NIFK, NIPAL1, NOCT,
NOLC1, NOP16, NOP2, NPPC, NR4A1, NRP1, NRROS, NUP50, OTUD4, PAWR, PDCD11, PDE4B, PEA15, PFKFB3, PHACTR2P1, PHC2, PHF19, PHLDA1, PHLDA2, PHLDA3, PI4K2A, PLK3, PLPP3, PLXNA2, POLE,
POLR1B, POLR1E, POLR3G, PPARGC1B, PPP1R14C, PPP1R18, PPP1R9A, PPP3CA, PPRC1, PRMT2IP, PTCH1, PTPRE, PVR, PXYLP1, RAB36, RANBP2, RND3, RNF145, RNF157, RNF19A, RPSAP52, RRP12, RRP1B, RUBCNL, SACS,
SCML4, SDC3, SEH1L, SELENOI, SH2B3, SHISA2, SHROOM2, SIPA1L2, SKI, SLC16A6, SLC1A5, SLC20A1, SLC25A32, SLC2A1, SLC30A7, SLC43A3, SLC5A3, SLC7A1, SLCO5A1, SNAI1, SNTB1, SNX9, SOX13, SOX8, SPAG1,
SPATA13, SPATA2, SPRY1, SPRY2, SPRY4, SSH1, ST3GAL1, STK10, STK32B, STK4, STON2, SVIL, SYNJ2, TANC1, TASOR2, TBC1D4, TCOF1, TENT5A, TFAP2C, TFB1M, TIMP3, TM4SF19, TMEM158, TMEM87B, TNFAIP3,
TNFRSF12A, TNFRSF19, TRAF4, TRIB3, TSHZ3, TSPAN14, TTYH2, TWNK, UBA2, UCK2, USP10, USP36, USP53, UTP20, UTP4, UXS1, WDR3, WDR43, WIPI1, WWTR1, ZBTB21, ZC3H13, ZMYND19, ZNF598, ZNF697

Set: Proteomic Csf Leptomeningeal Metastases GSE141021 2
Study: GSE141021
